# TFAM

Organism: Homo sapiens
Source: Harmonizome dataset CM4AI KOLF21J CRISPRi Gene Perturbation Atlas
Set type: gene perturbation
Association: gene-gene perturbation associations by differential expression of gene A following perturbation of gene B
Measurement: gene expression by RNA-seq

transcription factor A, mitochondrial. This gene encodes a key mitochondrial transcription factor containing two high mobility group motifs. The encoded protein also functions in mitochondrial DNA replication and repair. Sequence polymorphisms in this gene are associated with Alzheimer's and Parkinson's diseases. There are pseudogenes for this gene on chromosomes 6, 7, and 11. Alternative splicing results in multiple transcript variants. [provided by RefSeq, Aug 2012] (NCBI Entrez Gene Database, 7019)

Increased expression (302):
ZNF492, ZNF560, SLC15A5, GPR26, MYOM2, ARHGEF15, UNC45B, ANKRD34A, SPRR1B, BIRC3, CYP4F12, ABCG5, OR1L6, EPB42, C8orf48, OR10A2, LIPN, IZUMO3, IGFL2, OR8A1, SPAM1, CELF3, CYP2E1, PRELP, GFRA4,
PCDHB6, PEAR1, AZGP1, LCN12, RGPD3, HIGD1B, WFDC13, PITX3, AMPD1, MNX1, ICAM2, MAGEC3, DKK2, LPA, CEACAM20, GPR17, TCN1, GPT, FGF3, ARSH, CCDC38, SOWAHB, CRYGC, PRDM12, MYO16,
OVCH1, CSNK2A3, GSTT2, MYL4, EVPL, PRDM8, TMEM132C, PADI4, SPMAP2L, YIPF7, BEND2, ALX3, CXCL13, KRT80, FIMP1, MYZAP, PROX2, DOK7, GATA2, FOXD4L5, PLD4, TMOD4, SQOR, EPOP, CIMIP2B,
EPCIP, MAP3K4-AS1, NHERF4, C1orf232, TMEM272, H2BW1, VXN, CCDC190, TAFA3, PLAAT2, TASL, C7orf57, GJD2, FRAS1, CPNE6, FPR2, SYCP2, P2RY8, NTRK1, CCDC116, FAM90A26, NAPSA, SLC5A1, ZNF503, CHRNG,
OR2A7, IZUMO4, COX7A1, CREB3L3, CFAP45, PGC, NAA35, IL6, DMBX1, STXBP6, NR1I3, CD79A, DAO, NXPE2, ZBTB16, IYD, OLR1, ODF1, ENTPD3, DRD3, DRD5, HCLS1, KCNN4, COMP, IL1A,
NRIP2, PDZRN4, GABRR2, TRIM50, NKX6-3, IGFBP7, ERICH4, CERKL, CYS1, GLOD5, PTF1A, WFDC8, HMGCS2, CDH10, TCP11X1, ZNF843, LOC124901872, CHIT1, ERVV-1, RASA4, PLA2G2A, FAM151A, ETV3L, PLA2G5, SMPD1,
EVI2A, GOLGA8M, ITGAL, CAPSL, EFCC1, CLEC1A, CTXN2, LY96, ITGB7, CD200R1, ATP10B, OR4D2, LHX9, PLCD4, TCAP, MYH7B, ERICH6, APOB, SUN3, ANKRD33, TBC1D26, AZIN2, OR1B1, FOSB, FCN3,
ZNF471, CHRFAM7A, PLA2G4E, DES, ERP27, NAT16, MSLN, TGM1, AMER3, LRRC43, MAEL, EIF4A2, TTLL9, OVGP1, CAVIN1, PRR16, TEKT5, ZNF514, TMEM82, MAP4K3, LONP1, NUDT3, SULF1, TRPM7, IZUMO2,
POLR2J2, DEPDC1B, DNAJC11, ZNF496, PELI1, FTCDNL1, REPS1, IQGAP2, MBTPS1, KLK7, HMGCLL1, ZNF491, TOMM20L, CHMP7, DNAAF3, LSM14A, CHST9, AKT2, DDOST, TNKS, XPC, SCP2, STX12, ADCY6, PHC2,
NEDD4L, ARHGEF28, FADD, APOE, MT1H, TMCO4, ZBED3, CLUL1, AQP3, EVA1A, PCDH11X, STAM2, MRI1, FYCO1, EPHA5, TXLNB, BRD7, S100B, F11, FCRL5, VSTM2L, MARCHF5, ZNF835, BAIAP3, ANGPTL4,
ZNF285, DNAH8, RASAL1, C8orf58, GDPD1, EIF2B1, SAMM50, METTL18, WDR82, TMEM266, PALM2AKAP2, OSBP2, PYROXD1, POM121, FASN, SLC38A1, CEP295, DNAJB14, RBM5, SNRNP40, SLC8A2, RPS2, SLC35G1, SBK1, KCNMB4,
PRKG1, LIPT2, PVR, SYN3, EEPD1, ZNF92, AS3MT, MT2A, MCEE, SPATA20, C4orf46, ARHGEF18, PDE9A, ZNF33B, APEX1, PHF21B, RPS4X, OTUD5, KRT7, BAZ2B, MT1G, FAM217A, FNDC10, EFEMP1, PRICKLE2,
LPGAT1, AHCYL2

Decreased expression (129):
MKX, KCTD21, IRGM, CLDN5, NKX3-1, SRSF3, LHCGR, HRH4, C11orf91, CEBPA, ZBED6, KCNK7, MUC6, TTC21A, ZBTB42, PTGDR, BOLL, NOTO, TMEM235, NPIPB9, ITPRID1, CCNA1, ADAP1, PPP1R3C, SBK2,
SGSH, RASGRF1, SCUBE3, COL9A2, MYPN, CNDP1, DRC5, LAMA4, VCX, MS4A13, LGR5, JUNB, EIF2B5, ATP5PF, RAB3GAP2, HSPA5, ZNF335, TET1, ARHGEF35, USP18, IRF1, HPS5, FN3K, ADAP2, RSPRY1,
S100PBP, PRDM11, CACNA2D4, TSC22D4, TAPBPL, KLC2, DNAJC19, FOXO3B, CNN2, CPTP, DNAH10, MMD2, PEX14, ZNF576, DUSP23, COL9A1, GJC3, SGCD, ISCU, PTMS, RGPD6, C1orf210, SAV1, PNMA8C, ARSI,
FERMT3, IDUA, PNPO, PTPRR, CRB2, SNX19, MEGF6, NKD1, DRP2, H2BC13, ITGB1BP2, TMEM127, MAPK4, SLCO1A2, HMGN2, LAD1, SYK, POLE4, PIM2, HMGN5, ARHGAP35, ACRV1, CCDC61, SLC25A29, OLFM3,
SLU7, LRCH1, SEC14L1, ANO7, DHX35, PRRC2C, DNAJB5, CMTM6, MRPS18B, NAP1L3, SALL4, GALNT14, CHST13, MTURN, THNSL2, PPM1J, TMC4, SNRPB, ANKRD7, NPY, GCH1, FAHD2A, GABARAPL2, DPM3, NDFIP1,
PDE1C, JAKMIP1, VAMP5, GAR1
